Gene list: CRCGN014_HEPG2_3H:I21
Species: Homo sapiens
Database: Harmonizome dataset Carcinogenome Chemical Perturbation Carcinogenicity Signatures
Description: n-nitrosopiperidine 39.8 um perturbation at 3 h in HEPG2 (Carcinogenome)
Set type: small molecule perturbation
Association: gene-small molecule perturbation associations by differential expression of gene following small molecule perturbation
Measurement: gene expression by L1000 assay

Increased expression (20):
- ABCC5 (ATP binding cassette subfamily C member 5)
- CHMP6 (charged multivesicular body protein 6)
- BACE2 (beta-secretase 2)
- UBQLN2 (ubiquilin 2)
- RPL39L (ribosomal protein L39 like)
- INPP4B (inositol polyphosphate-4-phosphatase type II B)
- HERC6 (HECT and RLD domain containing E3 ubiquitin protein ligase family member 6)
- MYLK (myosin light chain kinase)
- NR3C1 (nuclear receptor subfamily 3 group C member 1)
- ABHD6 (abhydrolase domain containing 6, acylglycerol lipase)
- NUDT9 (nudix hydrolase 9)
- MOK (MOK protein kinase)
- CXCL2 (C-X-C motif chemokine ligand 2)
- GPATCH8 (G-patch domain containing 8)
- RRAGA (Ras related GTP binding A)
- GNAI1 (G protein subunit alpha i1)
- CCNH (cyclin H)
- CDK19 (cyclin dependent kinase 19)
- SFTPB (surfactant protein B)
- STIMATE (STIM activating enhancer)

Decreased expression (13):
LDHD ZNF586 CCNB2 CNDP2 OXA1L SLC7A5 PPP2R5E TXNDC9 NRIP1 TM9SF3 HSPA8 TLCD3A RNF167
